Set: Perindopril (erbumine)_AsPC-1
Species: Homo sapiens
Database: Harmonizome dataset Tahoe Therapeutics Tahoe 100M Perturbation Atlas
Description: Perindopril (erbumine) perturbation in AsPC-1 cell line (Tahoe Therapeutics)
Set type: drug perturbation
Association: gene-drug perturbation associations by differential expression of gene following drug perturbation
Measurement: gene expression by RNA-seq

Increased expression (100):
- AKAP12 (A-kinase anchoring protein 12)
- PSD3 (pleckstrin and Sec7 domain containing 3)
- ITGA6 (integrin subunit alpha 6)
- ARHGAP42 (Rho GTPase activating protein 42)
- MYOF (myoferlin)
- ITPRID2 (ITPR interacting domain containing 2)
- EPS8 (EGFR pathway substrate 8, signaling adaptor)
- PTPRR (protein tyrosine phosphatase receptor type R)
- SMAD3 (SMAD family member 3)
- VCAN (versican)
- SPTBN1 (spectrin beta, non-erythrocytic 1)
- SLC20A1 (solute carrier family 20 member 1)
- EMP1 (epithelial membrane protein 1)
- CDH17 (cadherin 17)
- JMJD1C (jumonji domain containing 1C)
- VCL (vinculin)
- FNDC3B (fibronectin type III domain containing 3B)
- LMO7 (LIM domain 7)
- PTK2 (protein tyrosine kinase 2)
- EZR (ezrin)
- PRELID2 (PRELI domain containing 2)
- ARL6IP1 (ARL6 interacting reticulophagy regulator 1)
- YWHAZ (tyrosine 3-monooxygenase/tryptophan 5-monooxygenase activation protein zeta)
- UACA (uveal autoantigen with coiled-coil domains and ankyrin repeats)
- UBR5 (ubiquitin protein ligase E3 component n-recognin 5)
- LMTK2 (lemur tail kinase 2)
- DSG2 (desmoglein 2)
- FAT1 (FAT atypical cadherin 1)
- OGA (O-GlcNAcase)
- ARHGAP26 (Rho GTPase activating protein 26)
- B4GALT5 (beta-1,4-galactosyltransferase 5)
- PABPC1 (poly(A) binding protein cytoplasmic 1)
- ADAM9 (ADAM metallopeptidase domain 9)
- GLS2 (glutaminase 2)
- NOS1AP (nitric oxide synthase 1 adaptor protein)
- EFNA5 (ephrin A5)
- NEK7 (NIMA related kinase 7)
- ITGB1 (integrin subunit beta 1)
- ZEB1 (zinc finger E-box binding homeobox 1)
- PPARG (peroxisome proliferator activated receptor gamma)
- OSBPL3 (oxysterol binding protein like 3)
- RICTOR (RPTOR independent companion of MTOR complex 2)
- MED13L (mediator complex subunit 13L)
- DSPP (dentin sialophosphoprotein)
- ANLN (anillin, actin binding protein)
- SLC5A3 (solute carrier family 5 member 3)
- EEF1A1 (eukaryotic translation elongation factor 1 alpha 1)
- EPCAM (epithelial cell adhesion molecule)
- STK39 (serine/threonine kinase 39)
- NCOA3 (nuclear receptor coactivator 3)
- FGD4 (FYVE, RhoGEF and PH domain containing 4)
- TOP1 (DNA topoisomerase I)
- AHNAK (AHNAK nucleoprotein)
- DST (dystonin)
- TRIO (trio Rho guanine nucleotide exchange factor)
- PLEKHA1 (pleckstrin homology domain containing A1)
- ARHGAP21 (Rho GTPase activating protein 21)
- PPP2R2A (protein phosphatase 2 regulatory subunit Balpha)
- SQSTM1 (sequestosome 1)
- TRA2A (transformer 2 alpha homolog)
- PUM2 (pumilio RNA binding family member 2)
- ITGB4 (integrin subunit beta 4)
- MYO6 (myosin VI)
- SLTM (SAFB like transcription modulator)
- NCKAP1 (NCK associated protein 1)
- KRT8 (keratin 8)
- MYH9 (myosin heavy chain 9)
- COL17A1 (collagen type XVII alpha 1 chain)
- CAMK2D (calcium/calmodulin dependent protein kinase II delta)
- GPRC5A (G protein-coupled receptor class C group 5 member A)
- CUL3 (cullin 3)
- ITGAV (integrin subunit alpha V)
- HIBADH (3-hydroxyisobutyrate dehydrogenase)
- PON2 (paraoxonase 2)
- ROCK2 (Rho associated coiled-coil containing protein kinase 2)
- MBNL1 (muscleblind like splicing regulator 1)
- KDM3A (lysine demethylase 3A)
- RBM39 (RNA binding motif protein 39)
- SLK (STE20 like kinase)
- PSME4 (proteasome activator subunit 4)
- DSCAM (DS cell adhesion molecule)
- AKAP13 (A-kinase anchoring protein 13)
- AFDN (afadin, adherens junction formation factor)
- ADD3 (adducin 3)
- KCMF1 (potassium channel modulatory factor 1)
- CYP3A5 (cytochrome P450 family 3 subfamily A member 5)
- TUFT1 (tuftelin 1)
- ERBIN (erbb2 interacting protein)
- PLA2R1 (phospholipase A2 receptor 1)
- EEF2 (eukaryotic translation elongation factor 2)
- CORO1C (coronin 1C)
- RAD21 (RAD21 cohesin complex component)
- FOXO1 (forkhead box O1)
- ITGB8 (integrin subunit beta 8)
- ESYT2 (extended synaptotagmin 2)
- OXR1 (oxidation resistance 1)
- HNRNPU (heterogeneous nuclear ribonucleoprotein U)
- TBC1D8 (TBC1 domain family member 8)
- LDHA (lactate dehydrogenase A)
- YWHAG (tyrosine 3-monooxygenase/tryptophan 5-monooxygenase activation protein gamma)

Decreased expression (100):
- DHRS9 (dehydrogenase/reductase 9)
- LAMB3 (laminin subunit beta 3)
- TMSB10 (thymosin beta 10)
- SACK1A (scaffolding CK1 anchoring protein A)
- ARPC1B (actin related protein 2/3 complex subunit 1B)
- KLK10 (kallikrein related peptidase 10)
- F3 (coagulation factor III, tissue factor)
- NDRG1 (N-myc downstream regulated 1)
- TPT1 (tumor protein, translationally-controlled 1)
- ITGA2 (integrin subunit alpha 2)
- RABGEF1 (RAB guanine nucleotide exchange factor 1)
- TXNIP (thioredoxin interacting protein)
- SMURF1 (SMAD specific E3 ubiquitin protein ligase 1)
- FTL (ferritin light chain)
- MXD1 (MAX dimerization protein 1)
- CALM2 (calmodulin 2)
- ARPC1A (actin related protein 2/3 complex subunit 1A)
- ZSWIM6 (zinc finger SWIM-type containing 6)
- CLMP (CXADR like cell adhesion molecule)
- GBE1 (1,4-alpha-glucan branching enzyme 1)
- EGR1 (early growth response 1)
- MAP4K4 (mitogen-activated protein kinase kinase kinase kinase 4)
- GAPDH (glyceraldehyde-3-phosphate dehydrogenase)
- HMGA1 (high mobility group AT-hook 1)
- PPARD (peroxisome proliferator activated receptor delta)
- BLZF1 (basic leucine zipper nuclear factor 1)
- MCL1 (MCL1 apoptosis regulator, BCL2 family member)
- S100A11 (S100 calcium binding protein A11)
- HSP90B1 (heat shock protein 90 beta family member 1)
- FTH1 (ferritin heavy chain 1)
- CAP1 (cyclase associated actin cytoskeleton regulatory protein 1)
- TPM4 (tropomyosin 4)
- LAMC2 (laminin subunit gamma 2)
- RPL37A (ribosomal protein L37a)
- RAB7A (RAB7A, member RAS oncogene family)
- RPL35A (ribosomal protein L35a)
- HSP90AA1 (heat shock protein 90 alpha family class A member 1)
- B2M (beta-2-microglobulin)
- PDXDC1 (pyridoxal dependent decarboxylase domain containing 1)
- ABTB3 (ankyrin repeat and BTB domain containing 3)
- UPP1 (uridine phosphorylase 1)
- SMC3 (structural maintenance of chromosomes 3)
- IFI6 (interferon alpha inducible protein 6)
- FUT8 (fucosyltransferase 8)
- RPLP2 (ribosomal protein lateral stalk subunit P2)
- RPL23 (ribosomal protein L23)
- TMBIM1 (transmembrane BAX inhibitor motif containing 1)
- P4HB (prolyl 4-hydroxylase subunit beta)
- AK1 (adenylate kinase 1)
- POTEF (POTE ankyrin domain family member F)
- RPS21 (ribosomal protein S21)
- BMP6 (bone morphogenetic protein 6)
- ARPC2 (actin related protein 2/3 complex subunit 2)
- UBC (ubiquitin C)
- CALU (calumenin)
- RPL12 (ribosomal protein L12)
- THSD4 (thrombospondin type 1 domain containing 4)
- HM13 (histocompatibility minor 13)
- HDAC9 (histone deacetylase 9)
- SP100 (SP100 nuclear body protein)
- S100A10 (S100 calcium binding protein A10)
- SEC24A (SEC24 homolog A, COPII component)
- RPS13 (ribosomal protein S13)
- DENND2C (DENN domain containing 2C)
- WSB1 (WD repeat and SOCS box containing 1)
- EXT1 (exostosin glycosyltransferase 1)
- RPL28 (ribosomal protein L28)
- RPL31 (ribosomal protein L31)
- ABL2 (ABL proto-oncogene 2, non-receptor tyrosine kinase)
- MBOAT2 (membrane bound glycerophospholipid O-acyltransferase 2)
- BNIP3L (BCL2 interacting protein 3 like)
- RPS27 (ribosomal protein S27)
- MSN (moesin)
- GUK1 (guanylate kinase 1)
- FERMT1 (FERM domain containing kindlin 1)
- RPLP1 (ribosomal protein lateral stalk subunit P1)
- ARPC3 (actin related protein 2/3 complex subunit 3)
- TGFA (transforming growth factor alpha)
- SREK1IP1 (SREK1 interacting protein 1)
- ZCCHC7 (zinc finger CCHC-type containing 7)
- RPS8 (ribosomal protein S8)
- MIDN (midnolin)
- RAB2A (RAB2A, member RAS oncogene family)
- LRRFIP1 (LRR binding FLII interacting protein 1)
- PITPNC1 (phosphatidylinositol transfer protein cytoplasmic 1)
- RPS24 (ribosomal protein S24)
- ZMYND8 (zinc finger MYND-type containing 8)
- LOC112694756 (uncharaterized LOC112694756)
- RPL36 (ribosomal protein L36)
- BMAL2 (basic helix-loop-helix ARNT like 2)
- RPL30 (ribosomal protein L30)
- CHCHD2 (coiled-coil-helix-coiled-coil-helix domain containing 2)
- DIAPH2 (diaphanous related formin 2)
- YWHAB (tyrosine 3-monooxygenase/tryptophan 5-monooxygenase activation protein beta)
- RPS29 (ribosomal protein S29)
- UBE2B (ubiquitin conjugating enzyme E2 B)
- CEACAM5 (CEA cell adhesion molecule 5)
- PMM2 (phosphomannomutase 2)
- GNAS (GNAS complex locus)
- UBAP2 (ubiquitin associated protein 2)
